# HIF1A KO MOUSE GSE35111 CREEDSID GENE 1406 UP

Organism: Mus musculus (genes given as human orthologs)
Source: ChEA3 benchmark signatures
Content: genes that go up after a single transcription factor is knocked out, knocked down or overexpressed (GEO study)

Genes (147):
ABCB4 ABCG4 ACOT2 ACSS1 ADAT2 ADCY6 ADD2 AHSP ALAD ALDH1A1 ANK1 AQP1 ARHGDIG ASNS ATP1B2 ATP5MC1 ATP7B BCL11A BEX4 BLVRB C2CD4B CAMSAP2 CDA CECR2 CITED4
CLCA1 CLCN2 CLYBL COX6B2 CPOX CPT1C CREG1 CRIP2 CRNDE CTSE CXCL10 CYB5R3 CYTH3 DCAF12L1 DCBLD2 DHRS11 DYNC2I2 EIF2B3 EOGT EPDR1 EPOR ERMAP FBXW5 FECH FGFBP3
GCLC GFI1B GGACT GP5 GPR50 GRIN2A HEBP1 HPN HSD17B6 IFNB1 IFRD2 IGFBPL1 IST1 KEL KLB KRTAP10-10 KRTAP5-3 LIX1 LRRC15 METTL1 MFSD2B MIR149 MIR224 MIR369 MMP14
MMP2 MRPL52 MT1A MT2A MUC13 MYLK3 NEFH NFIA NR1I3 NR1I4 NSUN3 NTMT1 NXPE2 NXPE4 PAQR9 PDIA2 PER1 PF4 PHLDA2 PKLR PLA2G4C PLEK2 PRPS1 PRXL2A RAB4A
RAD9B REEP6 RHAG RHD RMRP SAMD14 SEPTIN8 SLAMF1 SLC14A1 SLC25A21 SLC38A5 SLC43A1 SNORA23 SNORA24 SNORA52 SNORA61 SNORA73A SNORA74A SNORA7A SNORD118 SNORD35A SNORD49A SNORD49B SNORD53 SNORD57
SPAM1 SPHK1 SPPL2B SPTA1 SPTB TBC1D24 TFRC THEM6 TLCD4 TMEM109 TOMM5 TRMT61A TRNP1 TSPAN33 TSPO2 URB2 VPS33B WDFY1 WDR74 XIST ZFAND2A ZFPM1
